Organism: Homo sapiens
Source: Harmonizome dataset CM4AI KOLF21J CRISPRi Gene Perturbation Atlas
Set type: gene perturbation
Association: gene-gene perturbation associations by differential expression of gene A following perturbation of gene B
Measurement: gene expression by RNA-seq

Increased expression (244):
SBK3, PLIN1, MAGEA2, FGL2, CD160, SLC35G6, PKP1, SLC4A9, PKD1L1, CLEC19A, SGPP2, OSR2, BSND, SERPINA11, GJA9, LY86, NAPSA, YES1, CHRND, ZSCAN5B, OR52H1, RXFP2, ADGRE3, IZUMO3, ALOX15,
PERM1, GJB5, UCP3, DRP2, C3orf22, ARRDC5, KCNE4, PSCA, MEIKIN, GNRH1, CRYGN, ATOH7, JCHAIN, MYO16, GUCY2F, ADAMTSL2, MUC5B, HBA1, MTTP, PAX6, HSD3B7, FOLR2, ASB10, OLFM4, C19orf67,
SLC23A3, REN, TMC2, TARP, SPMAP1, RTL5, CCN5, TMEM271, TMEM275, ANGPTL8, H3-5, PCDHGA9, YIPF7, TAS2R60, MLN, LMNTD2, TMEM121B, MPIG6B, SPMAP2L, CIMIP2B, CIMIP4, LY6S-AS1, SYT15B, LOC124906010, LOC122526780,
CD8B2, OR52P1, AKAIN1, TMEM270, LOC124900192, PROZ, XKR3, CACNA1S, MSX1, NR1I2, TNFRSF19, SERTAD2, VIT, PRB4, PCDHA5, COX7A1, RLBP1, TBX20, SCRT1, TLR8, TSPAN8, OR51M1, DLK1, ZAR1L, SAMD15,
PGLYRP2, MS4A13, LENG8, C1QL4, SH3TC1, LEF1, FABP9, ITIH6, LRRC43, WFDC1, TDRD10, F2RL2, NPFFR1, AKNAD1, CPA2, TAF7L, APBB1IP, CCL19, ISLR, KLF1, FAM163A, NOX3, KCNK3, AKR1B15, RSAD2,
DNAH12, SYNE3, GSTT2B, KLHL1, PIH1D2, BTNL2, CRYBB3, IL19, TEKT5, TMEM31, RGS4, KCNA2, PCDHAC2, ADCY4, CNR2, ZPBP, ZNF835, GOLGA8K, GOLGA8N, NLRP14, PSG3, PRSS37, SYNGR4, C8orf89, FBXO40,
PTPN22, ITGB2, ARL13A, CRYBA1, RASL11A, AMN, TPPP3, DMRT1, ITGAX, FNDC5, GAD2, PGM5, COL12A1, PPP1R3A, GREM1, ST18, TMPRSS13, OR2H2, PIK3R6, CD8B, ASAH2, AQP1, KCTD4, DNAH8, PNLDC1,
SLC10A5, FGF6, CCDC87, PCDHGA11, TMEM184A, WFDC13, PITX2, ICAM4, CACNG3, KIF12, WFDC10A, RERGL, SLC7A4, NUTM2A, PRR15L, NUTM2F, RUFY4, PATE1, DYTN, RPA4, ESAM, CCDC121, ADORA1, SPOCD1, TOP6BL,
SREK1IP1, ARHGAP28, PPP1R17, ACSM1, LAMA1, UBE3D, VWA5A, OSBPL3, TTN, JAZF1, LGALS14, MRE11, COL27A1, PHLDA3, LIG3, PIANP, RASSF8, NECTIN1, RMND5B, FXYD2, ERRFI1, CARD10, SUPT16H, FADD, ZER1,
GDF3, XYLT1, NOLC1, CLDN20, ARB2A, RAB21, CCDC144A, KIAA0408, ITFG1, ZNF865, CUZD1, GDAP2, IPO13, TRAPPC12, XKR4, PDZD8, TTC7A, PRR5L, MRPL1

Decreased expression (136):
DNAJA4 SLITRK3 UPB1 DUXB SCG2 G0S2 GJA4 SCARA5 CCL28 KCNK7 EGFLAM SPSB3 NOD2 CYP2C19 MUC20 PRSS21 FOXJ1 SHE SYCE3 SFTPD PPP1R3C SLC9C2 SLC34A2 SLC8A3 GPR20
EBLN2 GDPD4 FLACC1 AGAP2 CRHR1 DNAAF8 MARCHF10 CWF19L1 FZR1 VSTM1 STYXL2 CDH22 S100B MAP3K19 TLE6 LRRC26 DCLK1 DEUP1 KCNAB1 SELENOK ISCA1 RPS18 CHMP2B TMSB15A CBS
STAT5A SNX2 TRAM1 CC2D1B COL1A1 ANP32A ZNF746 SYNE1 ZFP28 VSIG1 GPER1 TFAP2C MAF SLC4A10 UCP2 SLC60A2 PARP1 JAKMIP1 CUBN EGFL8 UBE2V2 SPTBN4 PCDHGA8 MAPK15 HDAC8
ECHS1 WIZ DDB1 CERS1 EFNA3 TYW3 ZFAND5 BRCC3 WAC ADAMTS12 ABCA2 TSPAN4 PIN1 CYP2R1 R3HDM2 ZC3H14 EGR1 CYP4X1 CRKL HS1BP3 GRIK3 MOSPD1 IBA57 KCNK12 CERT1
ATP10A KLHL3 METRN MRPS18B RAD51 ADCY3 CSNK1A1 GSK3A DCTN5 MKX NDUFB7 GEMIN4 CCDC107 TAOK3 SUMO3 NTAQ1 GABARAPL1 WBP4 GRIN2D TSPAN3 ZCCHC8 SMC6 LZTR1 TTYH2 OSMR
CLPP NDST3 ZNF573 ZNF385B WTIP KYAT3 HLA-DOA DRAP1 ENOX1 FAM78B NDE1

Gene set: DUSP4
dual specificity phosphatase 4. The protein encoded by this gene is a member of the dual specificity protein phosphatase subfamily. These phosphatases inactivate their target kinases by dephosphorylating both the phosphoserine/threonine and phosphotyrosine residues. They negatively regulate members of the mitogen-activated protein (MAP) kinase superfamily (MAPK/ERK, SAPK/JNK, p38), which are associated with cellular proliferation and differentiation. Different members of the family of dual specificity phosphatases show distinct substrate specificities for various MAP kinases, different tissue distribution and subcellular localization, and different modes of inducibility of their expression by extracellular stimuli. This gene product inactivates ERK1, ERK2 and JNK, is expressed in a variety of tissues, and is localized in the nucleus. Two alternatively spliced transcript variants, encoding distinct isoforms, have been observed for this gene. In addition, multiple polyadenylation sites have been reported. [provided by RefSeq, Jul 2008] (NCBI Entrez Gene Database, 1846)
